Organism: Homo sapiens
Source: Enrichr library LINCS L1000 Chem Pert
Set type: genes differentially expressed after treatment with a drug or compound
Resource: https://clue.io/

Up-regulated or higher (43):
ACRV1, APOE, ARL4A, CACNA1I, CCDC177, CD3E, CDH6, CEP83, CYP4A11, DDB2, DECR2, DNAH17, DNAJB12, DOCK6, FOXC2, HLA-DRA, IDH3A, IFT122, JADE2, JPT2, KAZN, KCNJ9, KRT31, KYAT3, LSM5,
LSM7, MEAK7, NR0B1, NR0B2, NR1H2, NRSN2, NRTN, P2RY14, PRPF18, RAB11B, RAB15, RBCK1, SHB, TACC2, TCF3, UBQLN2, USP22, WWOX

Down-regulated or lower (37):
- ADH5 (alcohol dehydrogenase 5 (class III), chi polypeptide)
- AGK (acylglycerol kinase)
- AKT1 (AKT serine/threonine kinase 1)
- ALDH9A1 (aldehyde dehydrogenase 9 family member A1)
- ALDOA (aldolase, fructose-bisphosphate A)
- AMDHD2 (amidohydrolase domain containing 2)
- APPBP2 (amyloid beta precursor protein binding protein 2)
- ARHGAP19 (Rho GTPase activating protein 19)
- ARID3B (AT-rich interaction domain 3B)
- ATP2C1 (ATPase secretory pathway Ca2+ transporting 1)
- CAPRIN1 (cell cycle associated protein 1)
- CARMIL1 (capping protein regulator and myosin 1 linker 1)
- CCDC33 (coiled-coil domain containing 33)
- CCDC40 (coiled-coil domain 40 molecular ruler complex subunit)
- CDC14A (cell division cycle 14A)
- CDKN2D (cyclin dependent kinase inhibitor 2D)
- CEP85 (centrosomal protein 85)
- CLOCK (clock circadian regulator)
- CNOT8 (CCR4-NOT transcription complex subunit 8)
- DLD (dihydrolipoamide dehydrogenase)
- EPHA3 (EPH receptor A3)
- GPRASP3 (G protein-coupled receptor associated sorting protein family member 3)
- HNRNPH2 (heterogeneous nuclear ribonucleoprotein H2)
- HSPH1 (heat shock protein family H (Hsp110) member 1)
- IFI44L (interferon induced protein 44 like)
- IL13RA1 (interleukin 13 receptor subunit alpha 1)
- IL1B (interleukin 1 beta)
- KLHL21 (kelch like family member 21)
- MELK (maternal embryonic leucine zipper kinase)
- NPRL2 (NPR2 like, GATOR1 complex subunit)
- NPRL3 (NPR3 like, GATOR1 complex subunit)
- OSGIN1 (oxidative stress induced growth inhibitor 1)
- PEBP1 (phosphatidylethanolamine binding protein 1)
- PLK1 (polo like kinase 1)
- POU5F1P4 (POU class 5 homeobox 1 pseudogene 4)
- RPL23AP7 (ribosomal protein L23a pseudogene 7)
- ZXDB (zinc finger X-linked duplicated B)

Gene list: CPC016 A375 6H-sb 218078-10.0
